Organism: Homo sapiens
Source: Enrichr library HDSigDB Human 2021
Set type: gene signatures collected for Huntington's disease research
Resource: https://www.hdinhd.org/

Genes (459):
VPS11, ZNF281, ABCA3, SLC6A8, PWP1, NOL12, EIF2B4, CNOT8, ZRANB1, RNPS1, GTF3C5, TRAPPC8, CPSF1, LMBRD1, PC, ATG13, RALGAPB, VPS53, PSMD3, BICD1, RC3H1, DDX42, SF3B1, PCBP1, TSC22D3,
RBM5, CHD4, ANKRD10, ZNF641, ERAL1, UBXN7, SBF1, GPATCH3, ING4, KCNAB3, SH2B1, ERRFI1, EI24, NRBP1, KPNA6, SDHAF1, ZRANB2, ALDH1L2, SENP3, MCM4, IFFO2, GPAT4, ARCN1, SCLY, DDX39A,
RNF146, VPS39, TNKS, MYO19, CCDC82, NXPH3, SMARCA4, ECSIT, REEP2, ARFRP1, ADCY6, TERF2, ZSCAN29, FLYWCH1, MECP2, SLTM, CHD8, ZFAND2B, DVL1P1, SZT2, MYO18A, NEURL4, TTF1, FBXW4, STK35,
PWWP2A, FOXK1, SEPTIN9, RPS6KB1, PQBP1, POLG2, GPATCH8, ANP32A, NOAZFP, CAPN1, CHKB, ZFYVE9, BTBD2, DYNC2I1, MFN1, SLC39A14, LCOR, SRPK1, DUSP12, CCT3, FOXRED1, PAF1, SART1, ATN1, ARHGEF18,
SMIM19, OXA1L, ACAD9, CCAR1, AOPEP, GGT7, TUBG2, RXRB, EDEM3, SECISBP2, OPCML, EGLN2, ELP1, CLCN2, WDFY3, RP9, ZNF12, PIK3IP1, GPKOW, RPUSD3, BFAR, RUSC2, ATG4B, LONP1, DDB2,
SNRNP200, USP21, DDX23, ANKS6, HMGXB4, ZNF280D, ATXN7L3B, TUBB3, TFRC, MLLT6, DNAJA3, PAIP2, DNAJB2, LUC7L2, GBA2, RNF41, PPT2, TEFM, KAT8, WHR1, ZNF629, STARD9, CDIPT, FLII, MLST8,
EMD, FBXL5, DEF8, DHX16, HOOK2, CIDEC, VPS52, GPS1, FAM219B, MPRIP, ACTR1B, NAE1, CD2BP2, GTF2F1, CTCF, CREB1, FIZ1, MYO9B, AP3D1, SF3B3, PI4KB, PRIM1, SNX27, SH3GLB2, CTSF,
NXF1, SH3BP5, EEF2, PPP6R2, UNC50, FUS, CCNI, RHOT2, RPP14, ADAT1, ANAPC4, REPIN1, LRPPRC, RIC3, TRA2B, RINT1, RAB35, ZFP14, PRKAB1, WASH4P, MEGF8, CDK16, INPP5J, C2CD5, ENO2,
POLG, ELAVL3, KLC4, TBC1D23, GATAD1, CACNG2, CHD1L, ZFP91, ANKRD13D, DAZAP1, PKD2, MLH1, APBB1, E4F1, DELE1, CREBZF, SF3A1, CTTN, ERCC3, CDC25B, UBR4, SHARPIN, USP4, MMADHC, COPS7B,
ANP32CP, ZBTB35, VPS72, ZBTB16, TINF2, EIF3G, TRMT2A, MDC1, DVL1, RBCK1, FN3KRP, CSNK2B, POLR3F, PPIE, FBXW11, RPUSD4, TBC1D22B, KLHDC3, ASXL1, CCDC12, MCRS1, GEMIN2, CALCOCO1, TSC2, PRPF8,
DDX46, DNMT1, ILF3, SPTAN1, CLUH, ELP6, DDX51, FAM76B, BLMH, VPS26C, SQSTM1, CSRNP2, ZNF689, ZNF880, METTL17, HSD17B1, CDC23, PSME3IP1, DERPC, ARFGAP2, HECTD4, TMEM62, KHDC4, DNAJC17, WASHC1,
PIGG, IKBKG, ERCC4, QRICH1, CDKN1B, ZYX, PHB2, DMAP1, PHF3, CLPTM1, GOLGA1, SEC16A, GDPD1, RALGAPA1, DHX38, CXXC5, CYC1, NDST2, CASP8AP2, KAT7, SNRPA1, CCT7, CMTR1, USPL1, CTSA,
PRRC2A, CNEP1R1, MED12, IGSF8, ZNF384, PPP1R12C, COMMD7, WASH2P, ZFYVE28, ZSCAN26, RMDN3, SRSF4, STRADA, MAF1, CHTF8, VGLL4, THOC5, SMARCB1, RRP8, ARHGEF12, TGOLN2, CTDNEP1, USP42, ARHGEF2, NFIC,
WDR18, CKAP5, ZNF358, PTGES2, GEMIN7, RNF40, MEN1, ERGIC3, POLE3, PHRF1, WIPI1, PHACTR4, ARHGEF11, PIH1D1, COQ5, CUEDC2, ATG4D, RALGDS, XPA, UNC79, DEPDC5, AUP1, UBA1, PRADC1, PHAX,
ATP11B, ZNF3, STX5, ATF4, ENTR1, MOGS, FGF9, AAMP, IGHMBP2, PDRG1, DAPK3, APBA2, RIC8A, CABLES2, KDM7A, POGLUT2, TRIM26, NASP, NFATC3, BRD9, PEX5, SIRT7, AP4M1, KLHL22, TMCC1,
EIF2B5, EXOC4, SRGAP3, CCT2, PRPS1, POLDIP3, SDHA, CDC37, VPS28, RBFOX2, RAF1, ATP6AP1, PLCXD1, EP300, EPC2, SEMA4C, SGSM3, LYSMD1, ATP1A1, PLEKHM2, IFFO1, ULK3, PMS1, INO80D, NELFCD,
TXN2, NGDN, IARS1, DIP2C, VRK3, SNRPB, GATAD2B, YIPF6, H1-0, CCDC22, SDF4, ANAPC2, WASF3, ZGPAT, E2F4, CUL4A, FADS6, POLR2D, IGIP, TMUB2, TOP2B, HMGA1, EIF4H, KAT5, LSM2,
PDAP1, ZDHHC7, NUDC, SHPRH, ATXN2, DHPS, PIDD1, CBX7, PRRC2C, ELOF1, RNF111, DDX56, MMS19, RNF115, WASH6P, DDX21, STUB1, ABTB1, PPP2R5B, ORC4, GAK, SH3BP5L, H2BC18, CCNB1IP1, PPRC1,
FCHO2, COG4, ILK, BAG5, ALAD, HIRIP3, KYAT1, CPAP, WASH3P

Gene set: ATN1-ATXN2 Shared Co-Expressed Genes In HD-associated Brain Region PMID29249939
Study: PMID:29249939
